# Asciminib_SNU-423

Organism: Homo sapiens
Source: Harmonizome dataset Tahoe Therapeutics Tahoe 100M Perturbation Atlas
Set type: drug perturbation
Association: gene-drug perturbation associations by differential expression of gene following drug perturbation
Measurement: gene expression by RNA-seq

Asciminib perturbation in SNU-423 cell line (Tahoe Therapeutics)

Increased expression (100):
SOD2 MYH9 NAV2 NAMPT MSN TRIO SDC4 FNDC3B RB1CC1 IGFN1 ZMIZ1 CADM1 MYOF KCNMA1 GOLGA4 ELL2 JMJD1C FNIP1 FMNL2 OGA SPARC ADM RTN4 FLNB HIVEP2
MXI1 FOXO3 WTAP CDK19 SPSB1 SLC41A2 ATP13A3 AMPD3 YEATS2 GBE1 ARRDC3 FHIP1A MT2A ANKRD1 CLIC4 CBFA2T2 DSCAM IGF2R YWHAG FLOT1 CEP250 NEK7 APP SMG1 SPAG9
HNRNPA2B1 PTPRJ RAB7A FRMPD4 VEGFA UBE2H USP9X PCBP2 SEPTIN9 ZNF292 ACTR3 PAWR RAB1A CCBE1 PTPN1 SNX9 HSP90AB1 CCNL1 TTC3 USP47 PFKFB3 GPRC5A FAM219A VMP1 CTNND1
POLR2A GRIN2A ZHX2 GAS2L3 TSC22D2 BACE2 PPARD NOTCH2 STAT3 EPS8 TNIP1 GNAI3 GGNBP2 PGM3 UBA6 ANXA5 ESYT2 YWHAZ WAC TIMP2 CENPC PPP1R15A ANKRD36 SBF2 EVC

Decreased expression (100):
GLIS3 VIM BICC1 IQCJ-SCHIP1 GAPDH EXT1 FTH1 IGFBP3 HMGA2 HSP90B1 MARCKS VCL PAPPA IMMP2L ZBTB20 KYNU IFIT3 DCBLD2 RNF213 LDHA HSPA5 TPT1 FTL PTPRK COL6A3
HLA-A ATRX ZMYND8 ZBTB38 SMAD3 ITGA3 CD44 QKI IFIT2 RIGI TGFBI ITGA2 CDH13 PLOD2 ASPH TMSB10 EIF1 PARP14 DCBLD1 VCAN PGK1 EHBP1 SOX5 CANX IL1RAPL1
AHNAK FOXP1 PMP22 IER3 NHS PALM2AKAP2 HLA-E ZSWIM6 DIAPH2 ANKS1B STAT1 HLA-B TRIM55 FN1 LOC112694756 DPYD WSB1 PALLD NF1 AKAP12 NR3C1 TANC2 ATP2B1 EGR1 GNAS
RAI14 SP100 XAF1 ANXA2 ATG7 CTSD IFI6 RICTOR STXBP5 SAMD3 RRBP1 RPS8 NRP1 EXOC4 ARID1B PLSCR1 CNTN6 NCOA7 GOPC WFDC10B NT5E LOX FBXL7 NABP1 TNS3
